Organism: Homo sapiens
Source: Enrichr library MCF7 Perturbations from GEO
Set type: genes differentially expressed in MCF7 cells after a perturbation
Resource: http://www.ncbi.nlm.nih.gov/geo/

Up-regulated or higher (252):
MICB, NEURL1B, ACBD3, CBX3, HSPA4L, MRFAP1L1, TSEN15, SNAP23, CS, DYNLL1, HSP90AA1, RPL31, TOB1, AZIN1, GFM2, HSPA6, STIP1, FXR1, GTF3C3, NUDC, CACYBP, BAG3, CLU, SMIM14, RPS8,
HSBP1, PTP4A1, ISCA2, STAG2, TYW3, RHBDD2, BCAP31, CASP7, CCNG1, GOLPH3L, S100A14, EEF2, PAPOLA, ME1, CCNG2, HACD2, CIART, PPP2CB, HSPA1A, PTMAP5, TPD52L2, H3-3B, CA12, PSMD10, PTGES3,
HSPH1, FTL, SETP4, UGCG, LOXL1, EAPP, RUMY4, RAB13, DEDD2, MRPS6, LMNB1, PLOD3, TMEM97, SERPINH1, LMAN2L, GPHRA, MINPP1, H4C3, AURKA, PPP1CB, TMEM123, TSPYL4, CRYZ, TXNRD1, LOC100507455,
S100A11, SLBP, MORF4L2, KLHL12, RTN4, CDK1, PRKAR1A, PSMC6, SPR, HNRNPA2B1, SLC5A3, CHRNA5, PI4K2B, HSPA8, H2BC21, MT-ND2, ARL6IP1, TRIM16, MALAT1, NEAT1, UBE2C, DPYSL2, CCT4, MT-ND4, MRPL18,
TAF7, DNAJB1, PWWP3B, MKNK2, PFN2, MT-ATP6, SELENOW, ARRDC4, PPME1, GPRASP2, CENPA, ATP1B1, HSPA4, ATP6V1G1, SOD1, GPX8, SLC26A11, DNAJA4, DNAJB6, AHSA1, MTCH1, SH3BP5, PSMC1, PRDX6, NPTN,
NAA50, APP, MORC4, TM9SF2, GPBP1, LMBR1, CCT6A, LGALS1, UBQLN1, UFL1, MMADHC, ARL6IP5, ANLN, SH3BGR, NORAD, CLDN12, LOC100505937, TCP1, SARAF, PPID, HSPA9, CDKN1B, CPNE3, PRMT3, CHORDC1,
UBE2B, HSPB8, MT-CO1, HSP90AB1, LAP3, SURF4, TSPAN13, TXNIP, CCDC117, SAMTOR, BANF1, PTMA, PDCD4, MYO5C, HSPA1B, RPS14P3, CKS2, COX7A2, INSIG1, CSRP2, HMMR, TMEM135, RPL39, SPIN1, ZFAND2A,
GPN1, UBC, HIKESHI, AP1S1, HSPD1, NGRN, FKBP4, CKS1B, RYK, RABGGTB, ST13, SQOR, RFPL2, CAP2, KHDRBS1, MICA, LRIF1, HSD17B7, RSRC2, OSBPL1A, ANKMY2, EIF4A2, SNX3, DNAJB4, ERH,
MT-CO2, CDH1, HSPB1, DNAJA1, NCOA3, P4HA1, USP32P2, INTS2, PKIB, PCBD1, HIBCH, P4HA2, SPTSSA, RPL26, SLC7A5, WDR82, TARBP1, PRDX1, CCT2, PRR13, OSR2, SACK1D, RBM23, GPHRB, LOC100288985,
SERP1, DKK1, TMSB4X, DCAF6, XPO1, CHMP5, NUCKS1, SGPP1, EIF3E, TSPYL1, CCT3, YWHAG, RPS13, RPS26, ZDHHC20, CCT5, PTPRK, H1-0, HSPE1, HACD3, EIF5, SRP14, ABHD3, NAP1L2, AHSA2P,
C6orf62, KIF14

Down-regulated or lower (348):
RHOBTB3 BYSL SOX4 PHB2 SAP18 NIFK GAPDH RUSC1 SLC25A3 NACA STRA13 SPCS1 RBBP7 WDR3 TOMM6 CHCHD1 UAP1 MAPK6 RPL37A SNRPD2 MRM2 NAA20 H3P6 APEX1 CYC1
DDX39A SCRIB ID1 GCH1 XRCC5 TNFRSF12A UQCRFS1 NDUFA8 DKC1 ENO1 ATP5MK GYG1 NAE1 NARS1 UBA52 GFUS ECHS1 RPL13 MYL12B SYTL2 RPS6KB1 NET1 EIF3D LRRC47 NDUFB2
AP2M1 CERS2 C14orf119 GNB2 RPL24 NFKBIA JPT1 MAT2A RPL36AL POP5 TUBB4B EIF3H RPLP0P6 ATIC NDUFS6 ABCE1 GNG5 SDC3 S100A10 RPF2 CSE1L DBI SLC25A5 UNC13B UTP18
COX8A RPL13AP6 ATP1A1 EIF3G CCND1 STARD7 ATP5PD RPL7L1 EDF1 H2AC19 CRIP2 CDT1 ATF4 KARS1 UTP4 EIF4H TUBA1B SNHG1 IFITM3 MSH2 NCBP2AS2 BLOC1S4 LOC729680 RPL4 SNRPD3
KRT80 NHP2 HNRNPA1 RPL34 MT2A UCK2 CTPS1 RPS4X EIF2S1 AMD1 CIAO2B RRS1 ACTB NONO RRM2 MOAP1 IMP4 RPLP0 NOP10 NELFCD SNHG8 TAX1BP3 RNASEH2A ID2 RAN
COX6B1 NDUFB10 RPL30 PCNA BEX3 MCM3 CCNB1IP1 VMP1 TRIB3 GLRX2 GNPNAT1 THOC3 RBM4 ATP5F1C MCM2 DDX47 SNHG16 RPS19 NOL11 RAP1B ILF2 CBX4 MRPL36 ERRFI1 PRELID1
DOK7 CDV3 S100P SSR2 GPI PPP1CA ANXA2 BMP7 HMGN2 TUBG1 SNRPB MT1H AMIGO2 PMEPA1 TUBB NXT1 MRPL15 TIMP1 NSA2 CHCHD2 RACK1 RPL3 KRT81 MLPH DENR
RPL8 CFAP20 ID3 F8A1 ZNF217 MYC TUBB3 HNRNPAB LDHA GGCT LOC100506847 PPM1D EIF2B2 DYNLT1 HINT1 LYSMD2 RAD51C DDX1 UQCRC2 COX7A2L H2AZ1 WDR74 UNG POP7 SRSF2
SLC25A32 CCNE2 HK1 MRPS23 LRATD2 ESRP1 PDF PUS7 ZNF367 MIR21 DDX21 IMP3 NSUN5 LAPTM4A ENOPH1 RPP40 MRPL3 NCOA4 ATP5PB FIS1 ATP6V0D1 DCTPP1 ADIPOR2 FBL NUP107
DDX5 SFN DHX15 RPL23A C11ORF48 MTHFD1 SAPCD2 SLC10A3 ATP5MC3 IRAK1 RFC4 GMPS TFF1 NPM1 POLE3 RPL7A MRPL51 PNP ZFP36L2 MRPS18B PPA1 EIF4A3 TRA2B S100A16 RAB1A
SLC39A4 YWHAB ARPC5L PSME2 RPL36 RHOD UFD1 SNHG6 RPS15 PRIM1 AREG ACKR3 CYCS NUP85 HAT1 TYMS MRPL14 H2BC5 SF3B5 PDCD10 PHLDA2 CLIC3 CHMP4A MRPL32 AP2S1
PIH1D1 NT5C3A MRPS21 NQO1 MCM7 BCAS2 KRT18 NME1 SLC38A2 CYFIP1 RPL35A CSNK2B SNRPA1 KLF10 SMAGP MELK HNRNPF RPL17 SEC61B ARPC1B AFG3L2 CORO1C CEBPB FAU ACTG1
DNAJA3 VDAC2 IARS1 POLR2G MCM6 ATP6V1F RPS23 STUB1 DARS1 NOB1 ROMO1 GPX4 SEC11A ZWINT TMEM138 ARF4 CXXC5 PLEKHF2 PTDSS1 NHERF1 JTB GDI2 CDK4 NRIP1 DAD1
PFKFB3 EEF1A1 FEN1 CMC2 RPL12 EIF3J MAEA EIF6 TPI1 IER2 IRF2BPL ATP5F1B GABARAP SUMO2 PSMC2 CLIC1 TFRC PTRH2 NMD3 RTRAF POLR2H NDUFAB1 UBE2S

Set: NMS-E973 GSE19638 mcf7:144
Study: GSE19638
